ESR1 KO MOUSE GSE9371 CREEDSID GENE 2430
Mus musculus, Enrichr library TF Perturbations Followed by Expression

Study: GSE9371
Set type: genes differentially expressed after knockdown, knockout, mutation or overexpression of the named gene
Resource: http://www.ncbi.nlm.nih.gov/geo/

Up-regulated or higher (283):
Tead3, Tmem45b, Acot1, Jph2, Hlf, Anxa8, Ttr, Hlx, Creb5, Adtrp, Ahsp, Abca3, Inpp5j, Mrs2, Stap2, Akap1, Susd2, Txnip, Nmnat3, Pxmp2, Slc7a5, Xirp1, Rsph9, Clec10a, Itih2,
Aifm2, Fbxo21, Cdk5rap1, Rnf125, Ocel1, Tcea3, Per1, Cbr3, Ankrd1, Kank1, Pon1, Klk10, Gcdh, Irf4, Atp2b4, Ncln, Ruvbl2, Snap29, Taf1c, Tmem192, Sox18, Junb, Zbtb7b, Ntn4, Lipt2,
Hp, Adat2, Adh7, Tomm40, Col8a2, Dop1a, Calml4, Cxxc5, Polr1b, Ptpn3, Foxred1, Aqp7, Slc4a1, Angptl3, Cyp2e1, Gsto2, Ppara, Mthfd1l, Taf1b, Ctnnbl1, Cnot9, Gp9, Irs2, Atl2, Procr,
Med31, S100b, Bbs2, Kyat3, Stbd1, Polg2, Fxn, Rgs2, Myrip, Etfbkmt, Septin5, Lmod1, Nde1, Usp2, Pccb, Vwf, Ptcd1, Chdh, Asns, Fam219b, Kat8, Trim67, Alb, Rasd2, Rbm45,
Snta1, Rgs18, Heg1, Tppp, Cd79b, Irf6, Pdia5, Brf2, Bcdin3d, Tie1, Bdh1, Casp1, Slc6a7, ADH1A, Rgl3, Fga, Ptrh1, Twist1, Bmp4, Hoxa7, Pex11a, Aig1, Bmx, Dennd1a, Clstn3,
Dusp10, Pecam1, Coq8b, Pnck, Gpat3, Gys1, Gpld1, Tcap, Acvrl1, Hoxb5, Cep131, Ormdl3, Smim3, Fez1, Sfxn1, Dmac2l, Per2, Mmp3, Noa1, Apbb1, Gng7, Fhl2, Hmces, Myl7, Echdc3,
Orai3, Atrip, Ccdc85b, Med25, Tes, Gc, Zbtb16, Pnpo, Rab40c, Atp2a3, Stat5a, Mettl27, Npy, Nubpl, Cracr2b, Klhdc8b, Paox, Zfhx4, Cd46, Bmp6, Selenbp1, Dchs1, Plekho1, Sgk2, Akna,
Tns2, Acsf3, F5, Galnt15, Glb1l2, Nob1, Cebpzos, Comp, Nit2, Fam229b, Plcd3, Cmbl, Tent5c, Map1b, Ppm1m, Lrrn4cl, Mal2, Cytl1, Ube2o, Ttc19, Nlrx1, Ttc23, Suox, Nrgn, Prkg1,
Hsd11b1, Krt18, Apoa2, Dbp, Slc22a3, Thbs1, Poln, Tef, Coq6, H4c3, Inafm1, Abcb8, Ovca2, Gnpat, Tmem37, Gstz1, Ndrg1, Plek, Ppp6r1, Ebf2, Sertad2, ZNRD1ASP, Pik3ip1, Cth, Mrps27,
Trarg1, Plcxd3, Kdm8, Tbc1d32, Rarb, Pycr3, Smad6, Dync2li1, Mylip, Acaca, Stx11, Cygb, Rasa3, Rasd1, Dgat2, Pcolce2, Lefty1, Cpt1c, Pfkfb3, Isoc1, Clec1b, Sft2d3, Amy1, Egr1, Cidec,
Rps6kc1, Cebpa, Fabp1, Fbxo31, Gypa, Nr1d1, Rdh13, Cd99, Orm1, Ifit3, Mirlet7b, Entpd4, Vps37d, Inmt, Carmil1, Gipc2, Itpr3, Acsm3, Ldhd, Ramp2, Hexd, C1qtnf3, Hpse, C4b, Ppp1r15a,
Pus7, Cpn2, Plekha2, Lrg1, Immp2l, Clybl, Wnk4, Mme

Down-regulated or lower (195):
Acvr2a, Adamts9, Adamtsl2, Adprhl1, Agmat, Arf5, Arhgef3, As3mt, Asb5, Aspn, Bex1, Btnl9, C1galt1, Caap1, Cat, Ccdc25, Ccl19, Ccn1, Ccn2, Ccnb2, Ccne2, Cd3g, Cd52, Cd8b1, Cdh11,
Cfh, Cilp, Cish, Clta, Cntn6, Col1a1, Col3a1, Col4a3, Corin, Cpxm1, Cpz, Crispld1, Ctss, Cxcl14, Cyp51, Dapk2, Dcaf13, Dhdh, Dhrs7c, Dmxl1, Dnaja1, Dnajb9, Dnajc14, Dpp9, Dpt,
Dse, Dsp, Dusp6, Dzank1, Efnb1, Egln3, Eln, Elovl5, Enpp1, Epyc, Esr1, Fat4, Fbp1, Fbxo5, Fkbp3, Gem, Gpc3, Gpm6a, Grem2, Grsf1, Gtf2e2, GVINP1, Gxylt2, H2az1, Helz2,
Hephl1, Higd1b, Higd1c, Hivep1, Hsd17b4, Hsp90b1, Hspa8, Hsph1, Idi1, Igf1, Igfbp3, Il2rg, Itgb8, Kazald1, Kbtbd7, Kcna1, Kcnab1, Kcnb1, Kdr, Kif7, Klhl2, Klhl41, Klhl9, Krt7, Lratd1,
Lrrn4, Lsm14b, Lsm5, Ltc4s, Lum, Ly75, Ly96, Mageh1, Map3k8, Marcksl1, Matn2, Max, Mex3c, Mki67, Mmp15, Mrc1, Mtrf1l, Myb, Mybpc3, Myef2, Myl2, Myl3, Naa25, Net1, Nnt,
Npas2, Npas4, Nrep, Obscn, Odc1, Oxsr1, P2ry10, P4ha1, P4ha2, Pbk, Pdgfc, Perp, Pfdn4, Pfkfb4, Pfn1, Pgm3, Phlda1, Pigo, Pigp, Pik3r1, Ppil4, Ppm1e, Ppp1cb, Ppp1r14c, Rasgrp3,
Rasl11b, Rbbp9, Rbm28, Rdx, Rnd3, Robo4, Rpl31, Rraga, Rrm2, S100a9, Sap30, Serpinh1, Sertad4, Sfrp2, Sgk1, Sh2d1a, Slc31a1, Slc33a1, Slc39a8, Slc46a1, Slc4a10, Smpdl3a, Snrnp40, Sorcs2, Sp3,
Sphkap, Stmn1, Taf11, Tdp2, Timp1, Tmem123, Tnfaip6, Tnfrsf11b, Tnfrsf12a, Tob1, Tuba1a, Tubb2b, Tvp23b, Tyrobp, Unc45b, Upk3b, Usp18, Ybx2, Zcchc10, Zdhhc23
